Gene list: TCEAL9
Organism: Homo sapiens
Source: Harmonizome dataset CM4AI KOLF21J CRISPRi Gene Perturbation Atlas
Set type: gene perturbation
Association: gene-gene perturbation associations by differential expression of gene A following perturbation of gene B
Measurement: gene expression by RNA-seq
transcription elongation factor A like 9 (NCBI Entrez Gene Database, 51186)

Increased expression (233):
ST6GALNAC2, KRT222, GZMM, TMIGD1, CAPS, TRPC5OS, FAM50B, CHRM4, SMIM32, ARMC12, CRX, NPFF, TBC1D28, ANKRD33, CD300LF, BRDT, JAML, FAM81B, FGF9, OR52N4, KCNA2, RTL9, OR52A5, RSPH6A, ARRDC5,
MAGEA2, OR2Z1, GMFG, SH2D6, SPDYE4, CACNG1, NOTUM, MFAP5, ADTRP, GNAT3, RABL2B, RGPD3, FMOD, NLRP5, GAD1, TPH1, CD3D, IRX4, DEFB126, ASCL5, NMUR2, LVRN, ITIH2, KCNE1, CD68,
CPB2, WNT8B, HBB, ATOH8, SULT6B1, OIT3, NLRP9, SMIM45, HTRA3, FFAR1, ELOVL3, CEACAM8, APOBEC3A, TMPRSS3, TFF2, BDKRB2, GPR35, PROP1, GBP4, SMIM43, CFAP276, H2AC1, RNF227, PLPPR3, FAM237B,
NECTIN4, HBG1, GCSAM, TAS1R1, IL1R1, P2RY4, ATP6V1B1, RHOXF2B, CD274, CD6, LILRA6, SLC5A7, CTRC, ARHGDIB, HBA2, RS1, FOXI2, TBX5, SH3TC2, MYH13, AXDND1, TRIM63, MAGEB3, SLC35D3, DUXB,
SERPINC1, SMYD1, NOX1, IL21R, CAMK2A, ADAM7, C11orf16, CD244, HUS1B, ALDH3B1, DPRX, EDN3, DNAJB13, PLA2G4E, PAG1, ERMN, WFIKKN2, CCDC27, NGB, IL17REL, ITGBL1, POU2AF1, EVPLL, EFCAB12, MEIS1,
CPN2, CNR2, NPY2R, ZNF837, LRRC24, PHACTR3, CAPSL, NKX6-1, VAV1, ISLR, IL19, HRCT1, P2RX2, CHRNA1, CHRNA6, TBX1, IL24, CFB, RORC, PLGLB2, NUTM2F, NNMT, MSLN, GAD2, ANKRD2,
EPX, EPO, TRPM5, WFDC10A, ACTR3C, TTC36, KMO, PPP1R3A, MC5R, HEPACAM, PADI2, TGM6, PROB1, COG7, ARHGEF10, PFKM, GEMIN8, ZMYM4, CLHC1, FRS3, CENPA, MAP4K5, MITF, RHPN2, CEP350,
CCM2, IPO9, BBS9, PLEKHG3, ASCC3, POMK, HS6ST2, HTR1D, KIF5A, B3GLCT, TMEM187, CLCN4, HSDL2, CD4, CBLIF, TMPRSS11D, HSPB2, CACNA2D4, SMPD3, TSNAXIP1, CHCT1, MTX2, PLN, MTCL2, PTPRN,
MEST, SLC15A5, TCN1, PITX3, CD27, PCDHGC4, RHBDD1, SELENON, RALGPS1, GBGT1, SLC1A6, ZNF865, CHAF1A, CDC42BPB, EXD2, ANAPC1, SLC16A12, TIGD1, FAM161A, RP2, FBXO33, TNFRSF10B, CNNM2, ZNF35, CLTCL1,
UCK2, DUOX1, TOMM70, MXD3, UBE2J1, SYT6, PPP6R2, SLC43A2

Decreased expression (121):
RAI2 RPL7L1 CGREF1 SPMIP2 EPHX4 TMPRSS7 VPS26A TMEM82 GMNC BMP3 SLC22A9 TRPV3 TMEM184A CLNK ANXA1 LRRC56 CCNB3 CCDC198 TCEAL9 DUSP4 PRDM7 UTS2 GLIPR1L2 RASAL3 TMEM234
CFAP99 ATP13A5 LIPT2-AS1 TMEM45B UTS2B CCL27 HLA-DOB CDHR5 CMPK2 DSC1 PHOX2A SMIM8 NPTX2 MRPL2 FITM2 ALDH1L1 SLC35F4 H4C2 NEURL2 DHRS4L2 PABPN1 TMTC1 CARD10 MAPK14 CHMP4A
KLHL9 CD9 NANOG SSBP1 DHX58 UPK3A TMT1B IGSF23 RPS3 PROKR1 EPOP GDA C5AR1 MYDGF TUFT1 MED19 XKRX NHSL1 RMDN1 ZNF182 FKBP6 PTH2 SPINK1 DCTN2 TTC21A
ENO3 NFIX MBOAT7 PLAC1 POGLUT1 BTBD7 MYO9B CSPG5 SNU13 NAE1 GALT DHRS13 UBE2I CELF5 YWHAB AGBL5 ZCCHC24 ZNF354A MYL6 ZNF790 AGO1 PCOLCE DHX37 DUS1L EXOSC7
RAN NBPF19 ZNF77 NDUFB3 PLAUR STC1 PIGQ PIGV IL17C MARCHF10 WIZ MRPL9 BEX3 RNASE4 CYC1 C1QTNF3 MRPL16 PSME2 OCIAD2 DPM3 EIF3K
